Organism: Homo sapiens
Source: Harmonizome dataset LINCS L1000 CMAP CRISPR Knockout Consensus Signatures
Set type: gene perturbation
Association: gene-gene associations by differential expression of gene A following perturbation of gene B
Measurement: gene expression by L1000 assay

Increased expression (250):
RPS4Y1, FABP4, SYNM, SRPX, IFI27, GNAS, APOD, LCP1, CD93, FABP5, MCAM, MX1, ACTG2, ADH1B, KRT14, FCGBP, MGLL, DMD, FHL1, ABCA8, EGR2, IFI16, A2M, OXTR, LAMA4,
IFI44L, NES, IFI44, LAMP3, SPARCL1, POSTN, IGSF3, HEY1, HS2ST1, MPDZ, DKK1, HSPA1A, KDM5D, NID1, ANXA1, AOC3, FN1, DDX3Y, LAMB1, NIBAN1, TUBB2B, RGCC, PLIN2, C3, CYP4B1,
SPARC, RGS5, S100B, MXRA5, ADIPOQ, CDH5, NETO2, CXADR, TUBB6, EIF1AY, VWF, AKAP12, ISG15, SORBS1, PROM1, PRAME, NFIB, FABP7, CASK, MFAP5, LAMB3, GSDME, BCHE, CRYAB, RBMS1,
NRN1, PAPSS2, ITM2A, GNE, SYNPO, GBP1, DCHS1, KLF6, COL15A1, HSP90AA1, SLC43A3, SRC, STON1, MGP, RELN, EDNRB, RARRES1, OAS1, ACTA2, EGFL6, L1CAM, HSPB8, KRT15, CD200, F2R,
HOPX, GABRE, ITGB2, PTGER4, MATN2, CD36, CYTH1, CD99, MAB21L1, OAS3, PFKFB3, ATF3, MYLK, TNC, LAMA3, MAL, TUBA1A, PLIN1, MTUS1, IFIT1, KCTD12, PALMD, CFD, NRCAM, PCOLCE2,
ZEB1, TGFBR3, C7, MYO1C, LGALS13, AHNAK2, LRP4, ASPH, GPM6B, S100A7, IFI6, MYO1B, IL1RAP, MAGEA3, ADGRF5, GIMAP6, NEDD9, CHRDL1, CLIC5, LMO2, THBD, SYNGR3, MIA, BCAT1, SH3GLB1,
SOX10, CHST7, FMO2, LRRFIP1, FXYD5, ZFPM2, RFTN1, IGF2BP3, COL6A1, PLLP, MEN1, LGALS3BP, MEOX2, ARHGDIB, ASAP1, EMP1, GIMAP4, SEMA5A, ADGRG2, SPTBN1, PIEZO2, OAS2, PTHLH, LAMA2, ZNF185,
CD53, CYP26B1, ACKR3, DHRS3, TRIM14, PRKCA, TMX4, SEMA3G, LY6D, LAMC2, KRT13, KRT81, ANOS1, VIM, CAV1, MYH11, JAK1, NELL2, ADO, STAB1, PKIA, TFPI, HSPA2, ZNF281, ZYX,
FASTKD5, CYP1A1, ITGB1BP1, CCT2, FNBP1, GBP2, ST3GAL6, PPARG, JPT1, SP100, BAG3, DPYD, SYBU, CLTB, SERPINA3, EDN3, LYVE1, WWTR1, DNAJA1, CAV2, FERMT2, ADORA2B, ITIH5, CXCL14, PTPRZ1,
BTG3, GABRP, CTSC, FAR2, SOX11, MT2A, UCP2, AIM2, CHST3, KRT1, PDE4B, RASSF2, FILIP1L, ABCA1, IGF1, GAP43, DSC2, ADARB1, STK10, SERPINB5, MAOB, C14orf132, DST, HBEGF, PNMA8A

Decreased expression (249):
MAP7, EPCAM, FIS1, PRDX2, EPHX1, AKR7A2, XIC, TPSAB1, SPINT1, SERPINI1, SPINT2, CHAC1, E2F2, VCAM1, AKR7A3, AKR1C3, ARPP19, PDHX, NRGN, ZBTB18, CRYM, NUSAP1, KRT19, FGFR3, ASNS,
SSBP2, MICAL2, SH3YL1, TRAPPC2L, PSPH, APOBEC3G, GALNT3, SLC44A4, ADD3, BTK, ENC1, PRKCZ, DCK, TOB1, STK26, TMEM106B, ABCC4, BPI, BANK1, MS4A3, STEAP1, CDH1, FAM117A, LYN, EPHA4,
CKS2, PYCARD, NPY, SLC14A1, TFF3, TECR, LEF1, MNAT1, DNAJA3, OLFM4, ATP5MF, DEFA4, PENK, SLC25A13, AOC1, PRG2, TCL1A, LSR, CLC, ZDHHC6, S100A12, STXBP2, TGIF1, CXCL12, SLC7A8,
TENT5C, FBXO3, ORC4, NBL1, KCNE4, ACP3, HP, CTBP2, DACH1, TST, AGR2, CLDN4, AURKA, IFITM1, AP1M2, SERINC5, SPTSSA, CEACAM8, BCL2L1, CCNG2, CD9, PFDN5, GNG10, CRLF1, KRAS,
RPA3, MAD2L1, NPC2, SCD, ATP2A3, MGAM, DBF4, ARHGAP22, RHOB, SELENBP1, POLR1D, OIP5, ITGAE, PON2, MMP11, FCER1A, DACT1, PFKM, GNA11, CYP4F3, DCXR, SORD, GALNT1, H1-0, ESR1,
ANXA4, TNNT1, CCDC92, SNAP25, SLC4A4, TMT1A, TARP, EHF, RBX1, SERPINA1, GCA, PAK1, AK1, CDS1, FAAH, FST, SERF2, BCR, MAP2K3, COMP, BCL11A, CYBA, AHSP, QPCT, TXNDC9,
DGKZ, IMPA2, NANOG, POLB, LCN2, PLAAT4, HPN, SLC27A2, VPREB3, EIF2AK2, ZHX2, HBD, PRR5, GREM1, CALB1, TSPYL1, ANO3, GHR, MYB, GCHFR, NKX3-1, KHK, ZNHIT1, NFE2, CRISP3,
MRPL42, CLEC11A, CAPN1, GAS6, PDCD10, MICU2, ENPP2, GPX1, KRT18, SHTN1, RAB25, ODC1, CACNA1A, ECHDC2, ADAP1, RXRA, QDPR, CHI3L1, ALAS2, DLX5, CTSV, DMTN, POLR2L, IFITM2, ALDH2,
CDC42EP3, EIF1AX, RPS5, PPA2, TM7SF2, CITED2, PRKCI, TMEM126B, PPP3CA, OSR2, CDK8, HOXC10, DHCR7, LUC7L3, APIP, DNAJC15, ACSM3, TM9SF3, VAMP8, CLDN7, CXCL9, ALDH4A1, S100P, ACP5, DEPTOR,
DUT, DPEP1, ERI2, ABHD17A, AMD1, GRK2, CYB5A, EREG, RNF141, PDGFC, NXN, AZU1, PPM1H, BLNK, TPD52L1, C1D, RAC2, DBP, EMX2, PRSS8, LRRC15, UGCG, RNF6, TSPAN6

Gene set: KCNJ5
potassium channel, inwardly rectifying subfamily J, member 5. Potassium channels are present in most mammalian cells, where they participate in a wide range of physiologic responses. The protein encoded by this gene is an integral membrane protein and inward-rectifier type potassium channel. The encoded protein, which has a greater tendency to allow potassium to flow into a cell rather than out of a cell, is controlled by G-proteins. It may associate with two other G-protein-activated potassium channels to form a heteromultimeric pore-forming complex. [provided by RefSeq, Jul 2008] (NCBI Entrez Gene Database, 3762)
Link: https://ncbi.nlm.nih.gov/gene/3762
